# CPC014 A549 24H-s1266-10.0

Organism: Homo sapiens
Source: Enrichr library LINCS L1000 Chem Pert
Set type: genes differentially expressed after treatment with a drug or compound
Resource: https://clue.io/

Up-regulated or higher (49):
- AAGAB (alpha and gamma adaptin binding protein)
- ADAT1 (adenosine deaminase tRNA specific 1)
- AKR1C1 (aldo-keto reductase family 1 member C1)
- ALG12 (ALG12 alpha-1,6-mannosyltransferase)
- ARID1A (AT-rich interaction domain 1A)
- ATP6V0E1 (ATPase H+ transporting V0 subunit e1)
- BHLHE40 (basic helix-loop-helix family member e40)
- BIRC3 (baculoviral IAP repeat containing 3)
- CACNB2 (calcium voltage-gated channel auxiliary subunit beta 2)
- CASP6 (caspase 6)
- CCP110 (centriolar coiled-coil protein 110)
- CEP72 (centrosomal protein 72)
- CLSPN (claspin)
- CRYZ (crystallin zeta)
- CYP2C9 (cytochrome P450 family 2 subfamily C member 9)
- DNM1L (dynamin 1L)
- DPT (dermatopontin)
- FERMT2 (FERM domain containing kindlin 2)
- FRS2 (fibroblast growth factor receptor substrate 2)
- FUBP1 (far upstream element binding protein 1)
- GUCY1B1 (guanylate cyclase 1 soluble subunit beta 1)
- GUCY1B2 (guanylate cyclase 1 soluble subunit beta 2 (pseudogene))
- HEG1 (heart development protein with EGF like domains 1)
- HNRNPA3 (heterogeneous nuclear ribonucleoprotein A3)
- HSPA1L (heat shock protein family A (Hsp70) member 1 like)
- HTR3A (5-hydroxytryptamine receptor 3A)
- HTR5A (5-hydroxytryptamine receptor 5A)
- IFNGR1 (interferon gamma receptor 1)
- KCNJ12 (potassium inwardly rectifying channel subfamily J member 12)
- KDELR2 (KDEL endoplasmic reticulum protein retention receptor 2)
- LGI1 (leucine rich glioma inactivated 1)
- LMO4 (LIM domain only 4)
- LRPAP1 (LDL receptor related protein associated protein 1)
- NPRL3 (NPR3 like, GATOR1 complex subunit)
- PDX1 (pancreatic and duodenal homeobox 1)
- PEX5L (peroxisomal biogenesis factor 5 like)
- PLP1 (proteolipid protein 1)
- PLS3 (plastin 3)
- PLSCR2 (phospholipid scramblase 2)
- POU4F2 (POU class 4 homeobox 2)
- PPIA (peptidylprolyl isomerase A)
- PPP2R5D (protein phosphatase 2 regulatory subunit B'delta)
- PTPRO (protein tyrosine phosphatase receptor type O)
- SKP1 (S-phase kinase associated protein 1)
- SLC29A1 (solute carrier family 29 member 1 (Augustine blood group))
- SLC30A10 (solute carrier family 30 member 10)
- STK10 (serine/threonine kinase 10)
- TJP1 (tight junction protein 1)
- ZNF287 (zinc finger protein 287)

Down-regulated or lower (53):
CD86 KLHL35 FIRRM EPS8L2 ATP2B2 DDX27 ATP6V1D ADAM3A MAPK13 TOR1A CIAO3 ATP8B2 OXCT1 HADHA ADH5 STUB1 TIMELESS THAP11 CHTOP BTD ENPP1 POLD4 CDC14B GRK3 CASQ2
SNCA CENPA CASP1 GMIP RETREG2 YRDC CCHCR1 CLSTN1 IDH3G DUSP3 ALOX5AP CACNA1I GDF2 CDC27 HLA-DRA STAT5B ESS2 EED ASS1 ATP2A3 GATA3 BATF GUCY1A2 BCL6 MRPS2
ITGA2 FLJ42627 OPLAH
